NDFIP1
Homo sapiens, Harmonizome dataset LINCS L1000 CMAP CRISPR Knockout Consensus Signatures

Nedd4 family interacting protein 1. The protein encoded by this gene belongs to a small group of evolutionarily conserved proteins with three transmembrane domains. It is a potential target for ubiquitination by the Nedd4 family of proteins. This protein is thought to be part of a family of integral Golgi membrane proteins. [provided by RefSeq, Jul 2008] (NCBI Entrez Gene Database, 80762)

Link: https://ncbi.nlm.nih.gov/gene/80762
Set type: gene perturbation
Association: gene-gene associations by differential expression of gene A following perturbation of gene B
Measurement: gene expression by L1000 assay

Increased expression (250):
BAMBI, LYZ, NIBAN1, REEP1, HSPA1A, CA2, UBE2E3, CHKB, SERPINE2, ALDH1A2, ZFPM2, CMAHP, LOXL1, FHL1, ATF3, SSBP2, H1-0, PROM1, RAI2, COL6A2, EXT1, WDR7, ARHGEF3, LRP12, ATXN1,
PDGFC, CHN2, LMO2, PALLD, TATDN2, POSTN, EGR2, PDLIM3, BHLHE41, KRT23, TMOD1, NCALD, MARCKS, HS2ST1, JAG1, TOX, CSRP3, MMP7, TRIB3, TMEM158, TBC1D8, TMEM100, CDKN2C, HSPA6, ASNS,
KYNU, BCAT1, NMU, PDP1, TPM4, SORT1, SERPINA3, MMP9, ACTN1, CPVL, GARS1, DES, FNBP1, A2M, CD200, HES1, COL6A1, NCK1, ACTG2, TMSB15A, EVL, CCDC86, FZD6, MLF1, RRP12,
CNN1, MFAP5, KLF6, CEBPG, COL3A1, EHF, TUBB6, U2AF1, ST6GALNAC5, COL6A3, EMX2, KHDRBS3, LOX, QPCT, SLC35A3, RIOX2, CHMP6, ZEB1, CALML5, BTG3, PCP4, HEY1, MEN1, CDC20, IFT57,
DNAJB6, SLC24A3, FABP5, PCLO, TBC1D1, CAB39, ASPN, CLGN, ODC1, COL9A3, FOSL1, ADGRG2, CDCP1, AURKB, APOBEC3B, CCDC6, RTN2, FST, NCAM1, ATF4, ADAMDEC1, HAPLN1, TFPI2, BAG2, GMDS,
CTNNAL1, HACD1, IL17RB, GALNT12, POLE2, BMP4, CHI3L2, PAN2, MCUR1, FXYD6, SLC26A3, HIRA, CADM1, SAMSN1, CXADR, SDC4, CD1B, SNX13, NVL, ARFGAP3, CCN2, NUSAP1, CILP, PDE9A, NUPR1,
S100A2, F13A1, GNAS, LYPD1, ADAT1, CCNA2, MCM5, DNM3, SCGB2A1, ENTPD1, ATG7, PITPNC1, COL15A1, HOMER2, FAM110B, DDX10, HDAC9, RAD23B, DEK, CCL15, RNF144A, KDM3A, CPE, VPS72, DNAJC15,
VWF, PELO, GCFC2, RRAGD, SIRAL2, GOLT1B, PEA15, KLF11, ADAMTS1, SSPN, ING2, SVIL, SNX11, MAOB, ADM, TYRP1, GOLGA8A, FLNA, COMP, AFP, HPRT1, GRAMD2B, MUC16, CYP20A1, AIM2,
ZNF652, FGFR2, TNFAIP3, PARP2, PART1, ZBTB10, ACP2, INHBA, DUSP12, KIF3B, TMPRSS4, DONSON, ASAP1, BIRC3, PLN, NTAQ1, ELN, ACTA1, IL1RAP, IQGAP2, SRC, CTDSP2, RGS2, AIMP2, CHAC1,
SLC7A11, DDIT3, CCT8, TUBB2A, FBN1, CGGBP1, CAPN7, SNAI2, PRIM1, MRPL19, G0S2, PYGB, RIOK3, DMTF1, TM4SF1, BEX4, DLK1, SMCO4, PLCB1, VAMP4, BGN, KCNN4, ASRGL1, LMOD1, GUCY1A1

Decreased expression (249):
AUTS2, FIS1, TRIM22, ERBB2, CTNND1, HOPX, SORL1, IL7R, ASPA, LEF1, IFI44L, CA12, SLC16A4, GAPDH, NKG7, APOD, NPC2, AOC1, KCNJ15, ZC3HAV1, S100A11, ADIRF, SERPINA1, VPREB1, OPN3,
RHOB, UCHL1, GPX2, GPRC5A, HMGB3, ANXA4, FKBP11, SFTPB, CTSH, LPCAT1, LITAF, CYB5A, KAZN, LEPROT, SLC14A1, CTSD, OXA1L, FGG, SIK1, SCPEP1, RPS27L, GALNT2, CX3CR1, LTA4H, PYCARD,
IGLL1, TCN1, PLAAT4, JPT2, LGALS3BP, LYN, GOLGA8H, BLNK, NAV2, CSGALNACT1, PRODH, CLIC3, BST2, SPOCK2, FLRT3, S100A12, PTPRE, TM7SF3, ERLIN2, JAG2, ADGRG1, SKP2, ATP5MJ, COMT, STK38,
AGRN, CYP4B1, WASL, RXRA, LONP2, CREG1, ZFC3H1, CYP4F3, CYBA, IGFBP4, SCD, PTCH1, CDKN1A, PLS3, DHRS2, AQP3, UGDH, ADGRG6, LMO3, PTK2B, SLC35D1, SFTPA2, DENND2D, FGB, FPR1,
FXYD3, KLRK1, KRT7, TARDBP, ARID4B, PRF1, CPA3, JUP, ZDHHC7, TTC39A, CEACAM6, TKTL1, OAS2, MED13, PDGFD, CDH1, GALNT1, PNMA2, RBM47, MTCL1, FXYD1, TFF3, GRN, TECR, IFITM2,
QDPR, CBX5, IFI6, SLC27A2, TSPAN14, HSPA4L, CHP1, LEPR, RHOD, TNFRSF10B, KRT13, HERC6, SH3YL1, GJA1, LHPP, KDR, XAF1, WDTC1, COL4A5, RPL36, BIN1, IPO13, PIK3C2A, EIF2S3, FBXO2,
HPGD, MBNL2, ABLIM1, FGFR3, PDGFA, CRABP1, DRAM1, HOXC10, TP53I11, MARCKSL1, PRKCI, VAMP8, TNFRSF1A, DDAH1, GPX3, C4BPA, DCPH1, NOTCH1, STOM, PLSCR3, STK10, ABCC5, COL21A1, ADAM10, TRIP6,
SELL, AFF1, UPK1A, TOB1, NID2, NMB, EZR, EMP2, CELF2, SLC17A3, MLLT11, USP48, RNASE1, PLK2, FNDC3B, IFI27, LAMC1, CCNF, HTRA1, SLC5A6, TMEM41B, NEBL, IFITM1, TIMM22, SCNN1A,
PIN1, RNF44, LBH, NINJ1, ALDH4A1, ISG15, PON3, JCHAIN, MTF2, ALDH8A1, YWHAE, CCNG1, PLS1, OLFML3, ALPL, POLR3G, IGBP1, SLC27A3, PGC, CXCL14, TBXA2R, DERA, FCN1, DHCR24, METRN,
MID1, TNS3, GSTK1, MAPKAPK2, ETNPPL, ZNF91, CUX2, AHDC1, RFNG, CIAPIN1, NFATC3, GLDC, ATP5MF, POLR2J, ELOVL2, VAMP1, SFTPD, ORAI3, PFDN5, C2CD2, CTSE, LGR4, S100A6, TMED5
